Organism: Homo sapiens
Source: Enrichr library LINCS L1000 Chem Pert Consensus Sigs
Set type: genes differentially expressed after treatment with a drug or compound
Resource: https://maayanlab.cloud/sigcom-lincs/#/Download

Up-regulated or higher (250):
ABCG1, ABCG2, ACSL1, ADAMTS5, ADIRF, AKAP12, AKR1B10, AKR1C1, AKR1C2, AKR1C3, ALDH1A3, ARL3, ARNT2, ASPH, ASS1, ATF3, ATG3, ATMIN, AZU1, BCL2L13, BDH2, BMPR1A, BPGM, BPHL, CALM3,
CALU, CAMK2N1, CARD10, CD163, CD248, CD36, CD96, CFD, CHD1, CHGB, CHL1, CHN1, CISH, CKS1B, CNIH4, COL15A1, COL1A1, COL6A3, COLEC11, CRABP1, CREB3L2, CRYZL1, CST7, CTSA, CTSC,
CTSG, CXCL5, CYP26B1, CYP3A5, DCLK1, DDAH2, DEFA5, DEFB1, DLG5, DLX5, DMXL2, DSTN, EFNA1, EFNA5, EGLN3, ELANE, EMX2, ENPEP, ENPP2, EREG, ERLIN1, ERVMER34-1, EVA1B, EYA2, FAM13A,
FERMT2, FEZ2, FOSL1, FTO, FUT9, GATM, GBP2, GCNT3, GHR, GINS1, GINS4, GPR183, GPX3, GRB14, GRB7, GSR, GULP1, HAL, HGSNAT, HILPDA, HOXB6, HOXB7, HOXC6, HPGD, HSD11B2,
HSPA2, HYOU1, IGFBP2, IGFBP4, IGFBP5, IL10RB, IL1R1, ILF2, INHBB, ITIH5, ITPRID2, JADE2, JAM3, KCNK3, KLF9, KLHL9, KLK6, KLK8, KRT1, KRT2, KRT23, LAMB1, LEP, LMBRD1, LY6E,
MAGED1, MAP2K6, MAPKAPK3, MCAM, MCF2L, MGLL, MMD, MMP19, MOCOS, MPO, MRPS16, MRTFB, MSLN, MT1M, MUC16, MYO5C, NDUFV2, NGRN, NID1, NNMT, NOTCH3, NPTX2, NRN1, NSDHL, OLFML2A,
OLFML2B, OLFML3, OPN3, P2RX4, P4HB, PALMD, PARP2, PCGF1, PCK1, PCLO, PCOLCE, PDE1A, PDE2A, PDE9A, PDGFD, PDIA4, PELO, PFKFB3, PHLDA1, PI4KA, PJA2, PKM, PLAAT3, PLIN2, PLK1,
POLR1C, PON2, PPARG, PSCA, PTCH1, PTEN, PTPN3, RAB25, RAB8B, RAI2, RBBP4, RBM34, RBM7, RGCC, RGL1, RGS3, RGS5, RNASE1, RNF125, RNF128, RPIA, S100P, SAP30, SCGB1D2, SCGB2A1,
SCGB2A2, SDC2, SDF2L1, SELENOP, SERPINB2, SFRP1, SGCB, SLC26A2, SLC30A5, SLC3A1, SMAD3, SNAP29, SPARCL1, SPDEF, SPRY2, ST18, STAB1, STAR, TBC1D8, TBL1XR1, TCFL5, TENT5A, TFF1, TFPI2, TGFBR3,
TM4SF20, TMEM100, TMEM50B, TP53BP1, TPBG, TPM4, TRAM1, TREM1, TSPAN7, TUBB, TUBB2A, TWIST1, UAP1, UBE2E3, UGCG, USP3, VAT1, VPS72, WBP1L, YME1L1, ZBTB18, ZNF165, ZNF395, ZNF91, ZW10

Down-regulated or lower (246):
ABCC5, ADCY7, ADD2, ADO, AEBP1, AK1, AK4, ALDH2, ALDH4A1, ALDH7A1, ALG8, ANOS1, ANXA3, APOC1, ARHGAP22, ARHGAP45, ARMCX2, ATP5IF1, ATP6V0E2, ATP8A1, BASP1, BEX3, BEX4, BGN, BID,
BTK, CALCRL, CAPN3, CAVIN2, CCL19, CCN2, CCR2, CCT2, CD38, CD44, CD48, CD52, CD55, CDK17, CHCHD7, CHI3L1, CHIT1, CHST2, CILP, CKM, CLCA2, CLEC4A, CLEC7A, CLIC3, CLNS1A,
COL10A1, COL14A1, COL4A5, COL4A6, COL8A1, COL9A2, COMP, CORO1A, CREB1, CRISPLD2, CSF2RB, CSGALNACT1, CSRP1, CTNND2, CTSK, CX3CR1, CXCL10, CXCL13, CXCL14, CXCL9, CYCS, CYTH4, DAPK1, DHCR24, DNAJB1,
DPYSL3, DRAM1, EFEMP1, EFHD2, EFNB2, EGR2, EIF1AY, ELN, ENPP1, EPHA4, ERBB2, ETV5, FABP5, FABP7, FBLN5, FBN1, FCER1A, FCN1, FGFR3, FGL2, FPGS, FRZB, GASK1B, GATA6, GBP1,
GFPT2, GGT1, GGTLC1, GNAI1, GPR65, GSTM3, GSTP1, GTPBP8, GZMA, GZMK, HCLS1, HDAC9, HDGFL3, HES1, HOPX, HSD17B6, HSPA6, HSPH1, IFITM3, IL13RA2, IL32, IL7R, INHBA, IRF4, ITGA2B,
ITGA6, ITGAM, ITGB2, KCNJ16, KIF14, KLF2, KRT16, KRT5, KRT6A, LAMP3, LAP3, LAT2, LCN2, LGR5, LILRA2, LILRB2, LPIN1, LRRC15, LTA4H, LTBP2, LTF, LXN, LY96, LYZ, MAGEB2,
MAMLD1, MAP7, MARCKSL1, MBP, MCUB, MFHAS1, MFNG, MGAT2, MICAL2, MICB, MMP9, MOXD1, MRPL20, MTA1, MYB, MYBPC1, MYO1F, NBL1, NCF2, NID2, NINJ2, NOS3, NOTCH2, NPC1, NPY,
NR4A1, NRGN, NUAK1, NUSAP1, OAT, ODC1, PADI2, PAK1, PCDH9, PDLIM7, PHLDA2, PI3, PIEZO1, PIK3CD, PIP5K1B, PLA2G15, PLBD1, PLEKHJ1, PLXNA1, PLXNC1, POU2AF1, PPP2R5A, PRKAR2B, PRKCB, PSMD10,
PTTG1, PWP1, PWWP3A, RGS2, RGS4, RNF167, RPS28, RPS4Y1, RTN1, RUNX3, S100A2, S100A6, S100A8, S100A9, SCG5, SELL, SELPLG, SERPINE2, SFRP4, SGK1, SIPA1L1, SIX1, SLC15A2, SLC1A1, SOD2,
SPINK2, SPOCK1, SQLE, STAT1, STK38, STK38L, STX1A, SULF1, SYT11, TACSTD2, TCL1A, TCTA, TGFB3, THBS2, TLR1, TMEM158, TNFSF4, UBE2N, UBR7, WEE1, XPO7

Gene set: KUC111109N
